Organism: Homo sapiens
Source: Enrichr library LINCS L1000 Chem Pert Consensus Sigs
Set type: genes differentially expressed after treatment with a drug or compound
Resource: https://maayanlab.cloud/sigcom-lincs/#/Download

Up-regulated or higher (234):
GATAD1, IGLL1, SHMT2, GDF15, TMEM158, C1GALT1, LCK, TRIB2, NUPR1, CRIP1, GRB10, PFKL, TNFSF4, S100P, REEP5, TDO2, CD79A, COG5, HAS2, DNAJB9, IQGAP2, RHOBTB3, MZB1, TRAF5, LTF,
ITGA4, HSPA13, DDIT3, SAV1, POLD4, UCHL1, RAB25, ARHGEF2, GSDME, CTSS, TTC19, HDDC2, FCGBP, SSBP2, RCAN1, HMGB2, NOTCH3, EPHX1, EIF3M, NT5E, CTH, LCN2, LRRC17, GTPBP2, SH3YL1,
MRPS16, GOLT1B, ALDH2, RPS6KA2, HERPUD1, CCNB1IP1, LRIG1, SORBS2, LRIF1, DDIT4, GALNT1, HMG20B, RSAD2, SEC63, CHPT1, LY96, AUTS2, PYCR1, CEBPG, VGLL4, SOX11, DSP, RSL1D1, COXFA4L2, SIRT5,
RNASE6, SPG11, EIF2S2, CD52, CPVL, NETO2, PLSCR1, PCK2, GFOD1, GLS, TMEM267, GRB14, RPL36, PODXL, ZFAND1, IDH1, CRYL1, RASGRP1, FLNB, TPD52L1, OAS2, CD55, TIMM9, COLGALT2, FXYD5,
WASHC4, SEC24D, OXA1L, IPO13, SQSTM1, SLC1A4, TES, ITGA6, KYNU, SLC7A1, SMAD1, RIOK3, PLAC8, DDX60, KRT19, CDC20, SLC7A5, LEF1, LGR5, ALDOB, VPREB3, IGFBP5, CDC37L1, IFITM1, BET1,
MYB, XAF1, IGFBP1, XBP1, E2F5, CRK, ABITRAM, TM4SF20, SLC7A11, KRCC1, FOXG1, NRP1, AOC1, CBS, LRRC8D, ARMCX2, ZIC1, TEK, PHLDA1, LMO4, FBXO11, MS4A4A, OARD1, RBM47, MEF2A,
CDC42EP3, INHBA, SNCA, HTR2B, KLF9, SS18, HMOX1, RSL24D1, PBLD, AVL9, ICAM2, FABP1, IFRD1, YME1L1, DAAM1, IGFBP2, SERP1, POU2AF1, ACP1, NUCB2, CYBA, SLC2A10, ASNS, RMND1, BLVRB,
EIF4EBP1, ZKSCAN1, IFI44L, SLC38A6, ZDHHC4, KDM3A, NMRK1, ZNF277, CLDN7, MOCOS, PSPH, STC2, ZNF91, LAMP3, IFIT1, WAC, TSPYL5, SRP72, GABRP, XPOT, TRIB3, GFPT1, CHI3L1, TCEA1, MTHFD2,
INHBE, DNAJC10, SCFD1, CCPG1, TFF1, AP1S2, MGP, STUB1, MMP11, GALE, SLC3A2, ZMAT3, ATF4, CLDN3, TGDS, CREB1, MMP13, IFI44, FST, SRPX, ADPRM, NUSAP1, CTBS, VEGFA, IBTK,
LTBP1, NPY, HBD, CLDN4, PSAT1, IFIH1, PHGDH, CHAC1, CAPG

Down-regulated or lower (246):
ABHD5 ACACA ACOT7 ACSL5 ACTG2 ADAM19 ADIPOR2 ADIRF AKAP12 ALDOC ANOS1 ANXA2 AOC3 APOD AQP1 ARHGAP19 ARHGAP29 ASF1B ASRGL1 BAG3 BICC1 BIRC5 BMP4 BMPR1A BTG2
C3 CADM1 CASP2 CAV1 CAV2 CAVIN1 CBX1 CCNF CD36 CD40 CD44 CD8B CDC25A CDC45 CDCA4 CEACAM7 CES1 CETN2 CGA CHRDL1 CIAO3 CILP CLU COL15A1 COL1A1
COL4A1 COL4A2 COL4A5 CSTA CX3CR1 CXCL13 CXCL14 CXCL9 CYP4B1 DBI DCTPP1 DCUN1D1 DEGS1 DES DHCR24 DIO2 DKK1 DKK4 DLK1 DRAM1 E2F8 EBP EDN3 EEF1A2 EIF4G1
EMP2 ENPP2 ERVMER34-1 FAM53C FASN FASTKD5 FDPS FEN1 FGFR1 FGFR3 FGFR4 FILIP1L FKBP4 FNBP1 FOXM1 GAL GALNT11 GBP2 GINS1 GINS2 GJA1 GLA GNAI1 GPD1L GSTM3
GTSE1 GZMB HELLS HLA-DRB1 HMGCS1 HOPX HOXC6 HSPA12A HSPA1A HSPA2 HSPA8 HSPB8 IDE IDI1 IL1R2 IMPA2 INSIG1 IP6K2 ISOC1 ITGB1BP1 ITIH5 JMJD6 JPT2 KIAA0930 KIF18B
KIF20A LIG1 LPCAT1 LRP4 LSS MAF MAOB MAPK13 MATN2 MBOAT7 MCAM MCM10 MCM2 MITF MKI67 MSMB MTCL1 MXRA7 MYBPC1 NCALD NCAPG NCAPH NEFH NEFM NELL2
NFIB NPTX2 NSDHL NSG1 NUP153 NXN ORC1 OSR2 PAEP PDZD2 PEG3 PFKFB3 PGC PLK1 POLA1 POLD1 PPIF PRF1 PRKCA PTGDS PTPRN2 PUF60 PVALB RAB11FIP1 RAB1B
RAB40B RAI2 RASL11B RBBP7 RBM15 RBPMS REEP1 RGCC RGS2 ROBO1 RTL8C RTN2 S100A8 SAR1A SCGB2A1 SEC14L1 SEMA3F SERPINA1 SERPINA5 SFPQ SFTPA2 SFTPB SFTPC SFTPD SGK1
SLC12A2 SLC2A6 SLIT2 SNAP25 SNCG SNRNP25 SORBS1 SPARC SPARCL1 SPINK5 SPOCK1 SQLE STAR STK10 STMN1 SUB1 SUV39H1 SYT1 TAP1 TBX3 TCIM TESK1 TEX10 TFRC TJP2
TMEM14A TMEM164 TMEM97 TNFRSF21 TPM2 TUBA1A TUBA4A TUBB2A TUBB3 TUBB4B TUBB6 TWIST1 UBR7 UNG VCP VDAC3 WFDC1 WIF1 ZBED2 ZNF185 ZNF586

Set: Ivermectin
